Organism: Rattus norvegicus
Source: Enrichr library DrugMatrix
Set type: genes differentially expressed in rat or human cells and tissues after a compound
Resource: https://ntp.niehs.nih.gov/drugmatrix/

Up-regulated or higher (286):
Inhbe, Ang, Dstn, Dgat2, Taldo1, Hspa5, Dazap1, Plbd1, Tacr1, Sert1, Akap4, C4bpa, RGD1565889, Cyp1a2, Pxmp4, Icam1, Eci3, Capn15, Hsbp1, Perp, Psmd13, Rpl32, Tram1, Micos10, Rps19,
Lrpap1, Mcee, Slc22a18, Eif2s2, Ghdc, Scp2, Hao2, Asgr2, Rarres2, Kcna2, Eif5, Mpc1, Ywhah, Puf60, Ddc, Immt, Cstb, Cfi, Tob2, Mgst1, Tmed2, Rps17, Sec22b, Apoe, Ugdh,
Asic3, Serpina3n, Hspa13, Pet100, Chst10, Rnls, Fgb, Fmo3, Gars1, Ccdc167, Hadhb, Serpina7, Selenoh, Ndufaf8, Scn4a, Herpud1, Avpr1a, Hmga2, Fabp1, Pdcd6, Hadh, Ppp1r3c, Gjb1, Prph, Cfap20,
Sc5d, Acadm, Il6r, Iah1, Comt, Cpq, Tmem9b, Pccb, Retreg1, Rps5, As3mt, Serp1, Ldhal1, Rps6, Pklr, Serpind1, Tmem150a, Ppdpf, Ibsp, C3, Rpl18, Rnase4, Pyroxd2, Banf1, Selenbp1,
Crot, Kmt2b, Cyp3a18, Gc, Hmgcr, Ran, Idi1, Slc37a4, Pc, Nqo1, Kti12, Dus1l, Farsb, Serpina3c, Rcl1, Atp5mc3, Rpl12, Usp5, Tars1, Psma2, Glod5, Fam111a, Aox1, Hsd17b12, Tmem256,
Psmd6, Cldn3, Fetub, Gsta2, Tmem205, Tm4sf4, Raly, Gck, RGD1565157, Gsr, Rbbp7, Mrps5, Cxcl12, Npc2, Cept1, Nr1h3, Pcmtd2, Pxmp2, Cpb2, Akr1c14, Atp5mf, Pnp, Vps51, Selenof, Apoa5,
Pkdcc, UGT1A6, Cp, Baat, Stard10, Uqcrc2, Ifrd1, Pgrmc1, Cmbl, Insig2, Psmb4, Stbd1, Eif4g2, Itih4, Tubb4b, Med1, Ccl22, Pecr, Polg2, Stmp1, Sumo3, Cth, Vkorc1, Atp5mc1, Gsta3,
Pbld1, Ugp2, Rnd2, Lactb2, Ndfip1, Uso1, Atp5f1a, Nudt4, Etfb, Os9, Serpina3m, Mrps35, Pigr, Creld2, Dnajc3, Mtarc1, Tsku, Serping1, Esd, Prdx1, Abat, Zfp354a, Ybx1, Fth1, Vps29,
Klf15, Rps3a, Cyp3a23-3a1, Sorbs1, Cox7b, Cpt1a, Fads1, Nupr1, Mrps23, Adora3, Rdh7, Eef1b2, Pgap6, Pgk1, Psmb10, Enc1, RGD1309362, Mag, Pabir1, Vmp1, Cops9, Dio1, Gstp1, Vdac3, Msmo1,
Mvk, Rpsa, Uqcrh, Tsc22d1, Hspa8, Nlgn2, Gne, Map2k5, St3gal6, Dnajc12, Ldha, Kmo, Srd5a1, Mrps33, Sdhd, P4hb, Tnfsf12, Lgals8, Mrpl41, Popdc2, Abhd2, Cyb5a, Gk, LOC120101643, Agt,
Sqor, Stat3, Cyp51, Manf, Pfdn1, Cyp8b1, Fam162a, Rpl35a, Pah, Pts, Atp5f1c, Txn1, Apoa1, Apoo, Fam120a, Cpn1, Rad23b, Sult2a1, Zc3h15-ps3, Plau, Dapk1, Acly, Slc7a9, Cdo1, Echdc1,
Alb, Pon2, Rida, Mrpl18, Nubp1, Irf2bpl, Cyp7a1, Rdh5, Rnaset2, Smad5, Khk

Down-regulated or lower (314):
Tmed9, Bckdhb, Snrpel1, Atp5pb, Abcb11, Degs1, Psma4, RT1-Da, Usp2, Pex19, Ahcy, Ap2m1, Acaa1b, Col18a1, Fbxw5, Sec11a, Abhd14b, Ftcd, Fcgrt, Selenop, Lias, Rbp1, Ptgr1, Cd99l2, Gucy1b2,
Stradb, Mpnd, CES5, Plpp3, Acaa2, Cib1, Usp3, Stap2, Sod1, Clybl, Timm10, Grhpr, Mfn2, Cib2, Ugt2b15, Ncl-ps1, Hspe1, Rhog, Ak3, Cyp2e1, C13h1orf115, Lypla2, Urah, Atp5f1d, Ca3,
Hacd2, G0s2, Cdc42, Ceacam1, Laptm4b, C9, Pemt, Inmt, Rps15, Stac3, Tmem176a, Rpl39, Tst, Tmem218, Fkbp1a, Sds, Amfr, Mocs1, Rpl10, Npm1, Serpina10, Sparc, Swi5, Ankrd13c, Pitpnb,
Cdc50a, Cdh17, Paxx, Agxt2, Xylb, Rps10, Mrpl10, Fasn, Pdia4, Ndufa5, Slc22a7, Hrg, Kdelr2, Sub1, Cops4, Creg1, Rack1, Lsr, Gstt3, Aif1, Smim14, Ctsf, Gbe1, Cyp2c11, Ankrd46,
Gys2, Erlin1, Otc, Slc2a2, Slc27a2, F10, Crem, Fbp1, Bkgd, Hp, Cyp2a2, Txnip, Fbxo7, Azgp1, Rpl6, Apoc1, Unc5a, Echs1, Hprt1, Hsd17b2, Use1, Acsl1, Itih3, Myd88, Atp5po,
Cox14, Larp4b, Ppa1, Xirp1, Col4a1, Osgin1, Gda, Cope, Acads, Larp7, Hsd17b6, Acyp1, Cxxc5, Pnrc1, Cbr4, Amacr, Abcb6, S100a16, Hsd3b7, Urod, Egfr, Itpa, Macroh2a1, Aldh3a2, Mbl1,
Prkd3, Timm8a1, Slc25a20, C1qbp, Rbm8a, Washc3, Nfib, Canx, Adh1c, Rbis, Hnrnpm, Sult1e1, Maob, Tbca, Rab29, Psma6, Cyp2c22, Ube2b, Ubl3, Acsl4, Adtrp, Prodh2, Zfp36l1, Rps11, Ppif,
Desi2, Pdia5, Mrpl15, Nudt21, Sod2, Cyp17a1, Pdia3, Orm1, Psmg1, Exosc4, Psmd11, G6pc1, Psmc1, Apcs, Vtn, Adi1, Ethe1, Tmbim6, Sparcl1, Slc25a10, Selenow, Aspg, Tollip, Nr1h4, Atp13a1,
Proc, LOC100912041, LOC100125365, Prodh1, Mdh2, Rbm25l1, C2, Mgat4b, Pgam1, Slc25a25, Tmem50a, Tle5, Nherf1, Gamt, Ltap1, Cmc1, RGD1564906, Mrps25, Srrm2, Haao, Fbxo9, Rnf10, Grpel1, Nrep, Tspan12,
Ndufb10, Pip4p1, HSD3B, Rcbtb2, Isca2, Gclm, Nudt16l1, Cd74, Mrpl16, Mrps7, Fam98a, Tmed7, Pttg1ip, Prdx4, Spp2, Upb1, Tpt1, Kynu, Emc10, Wbp2, Cox5a, Ctdsp1, Timm23, Alad, Nedd8,
Ndufb11, Sult1a1, Lamp2, Mtarc2, Eif2s1, Ndufs7, Acp2, Acox2, Cycs, Dnpep, Clns1a, Nipsnap1, Baz1b, Ube2r2, Bola1, Gnmt, Nfe2l2, Tsen34, Eef2, SULT1C1, Tmem14c, Stat2, Rab11a, Bsg, Psme1,
Polr2g, Pon1, Hacl1, Mrpl17, Nme2, Arf5, Anp32a, Mrpl43, Hpn, Fh, Mat1a, Pmpca, Cdh1, Cideb, Enpep, Pnpt1, Atp5mc2, Bri3, Pdlim1, Acadvl, S100b, Apoa2, Ube2z, Akr1a1, Cd302,
Unc50, Acadl, Acy1, Naxd, Dab2ip, Slc40a1, Mpst, Mrpl28, Slc39a4, Decr1, Rpl23, Glyatl2, Yipf1, Ndufa3

Gene list: Lead (II) Acetate-200 mg/kg in Saline-Rat-Liver-0.25d
